Organism: Homo sapiens
Source: Harmonizome dataset Carcinogenome Chemical Perturbation Carcinogenicity Signatures
Set type: small molecule perturbation
Association: gene-small molecule perturbation associations by differential expression of gene following small molecule perturbation
Measurement: gene expression by L1000 assay

Increased expression (58):
- DDIT4 (DNA damage inducible transcript 4)
- PPARG (peroxisome proliferator activated receptor gamma)
- EGR1 (early growth response 1)
- TRIB3 (tribbles pseudokinase 3)
- NFIL3 (nuclear factor, interleukin 3 regulated)
- CIAO3 (cytosolic iron-sulfur assembly component 3)
- IER3 (immediate early response 3)
- MYC (MYC proto-oncogene, bHLH transcription factor)
- BACE2 (beta-secretase 2)
- CCP110 (centriolar coiled-coil protein 110)
- SCRN1 (secernin 1)
- PCK2 (phosphoenolpyruvate carboxykinase 2, mitochondrial)
- TRIB1 (tribbles pseudokinase 1)
- JADE2 (jade family PHD finger 2)
- GPATCH8 (G-patch domain containing 8)
- GOLT1B (golgi transport 1B)
- CLPX (caseinolytic mitochondrial matrix peptidase chaperone subunit X)
- CSK (C-terminal Src kinase)
- PRR15L (proline rich 15 like)
- DIPK1A (divergent protein kinase domain 1A)
- FOSL1 (FOS like 1, AP-1 transcription factor subunit)
- MLLT11 (MLLT11 transcription factor 7 cofactor)
- CBR3 (carbonyl reductase 3)
- P4HTM (prolyl 4-hydroxylase, transmembrane)
- LOC128125814 (uncharacterized LOC128125814)
- ZFP36 (ZFP36 zinc finger CCCH-type)
- MTHFD2 (methylenetetrahydrofolate dehydrogenase (NADP+ dependent) 2, methenyltetrahydrofolate cyclohydrolase)
- TATDN2 (TatD DNase domain containing 2)
- NOSIP (nitric oxide synthase interacting protein)
- C2CD2 (C2 calcium dependent domain containing 2)
- BHLHE40 (basic helix-loop-helix family member e40)
- ABCC5 (ATP binding cassette subfamily C member 5)
- GATA2 (GATA binding protein 2)
- TCFL5 (transcription factor like 5)
- HERPUD1 (homocysteine inducible ER protein with ubiquitin like domain 1)
- ARHGEF2 (Rho/Rac guanine nucleotide exchange factor 2)
- DYNLT3 (dynein light chain Tctex-type 3)
- AARS1 (alanyl-tRNA synthetase 1)
- CHN1 (chimerin 1)
- ICAM1 (intercellular adhesion molecule 1)
- SLC35A3 (solute carrier family 35 member A3)
- SMAGP (small cell adhesion glycoprotein)
- PRPF38B (pre-mRNA processing factor 38B)
- ADGRG1 (adhesion G protein-coupled receptor G1)
- CARMIL1 (capping protein regulator and myosin 1 linker 1)
- ATP11B (ATPase phospholipid transporting 11B (putative))
- PTK2 (protein tyrosine kinase 2)
- CYCS (cytochrome c, somatic)
- TERF2IP (TERF2 interacting protein)
- GFPT1 (glutamine--fructose-6-phosphate transaminase 1)
- CD55 (CD55 molecule (Cromer blood group))
- SARS1 (seryl-tRNA synthetase 1)
- EAPP (E2F associated phosphoprotein)
- IFRD1 (interferon related developmental regulator 1)
- CHMP6 (charged multivesicular body protein 6)
- ASCC1 (activating signal cointegrator 1 complex subunit 1)
- ID2 (inhibitor of DNA binding 2)
- TMEM123 (transmembrane protein 123)

Decreased expression (42):
FASTKD5, IDH1, ST6GALNAC2, HMG20B, CDC25B, UGDH, PSRC1, CCNB2, SLC25A13, CNDP2, IARS2, CCNB1, PYCR1, BLOC1S1, ANKRD10, THAP11, PKIG, WDR7, ABCB6, GNAS, GET1, PEX26, ELAC2, NUP62, ZNF586,
RIOX1, ITGAE, CDK1, ATP6V1D, KEAP1, KIF13A, UTP3, NISCH, TXNDC9, LOC124907782, NGRN, HMGCS1, COG2, NRIP1, HMGN3, HHAT, CDC20

Gene set: CRCGN014_HEPG2_3H:M02
triphenyl phosphate 39.8 um perturbation at 3 h in HEPG2 (Carcinogenome)
